Organism: Homo sapiens
Source: Harmonizome dataset CMAP Signatures of Differentially Expressed Genes for Small Molecules
Set type: small molecule perturbation
Association: gene-small molecule associations by differential expression of gene following small molecule perturbation
Measurement: gene expression by microarray

Increased expression (99):
- ABO (ABO, alpha 1-3-N-acetylgalactosaminyltransferase and alpha 1-3-galactosyltransferase)
- ACKR3 (atypical chemokine receptor 3)
- ADAMTS7 (ADAM metallopeptidase with thrombospondin type 1 motif 7)
- ADORA1 (adenosine A1 receptor)
- AGPAT4 (1-acylglycerol-3-phosphate O-acyltransferase 4)
- AKAP12 (A-kinase anchoring protein 12)
- AKR1D1 (aldo-keto reductase family 1 member D1)
- ANP32A-IT1 (ANP32A intronic transcript 1)
- AQP3 (aquaporin 3 (Gill blood group))
- ARPIN (actin related protein 2/3 complex inhibitor)
- ATP9B (ATPase phospholipid transporting 9B)
- AZGP1 (alpha-2-glycoprotein 1, zinc-binding)
- B4GALT1 (beta-1,4-galactosyltransferase 1)
- BMP2 (bone morphogenetic protein 2)
- BORCS6 (BLOC-1 related complex subunit 6)
- C8orf44 (chromosome 8 putative open reading frame 44)
- CCNO (cyclin O)
- CD55 (CD55 molecule (Cromer blood group))
- CDC14B (cell division cycle 14B)
- CEMIP (cell migration inducing hyaluronidase 1)
- CEP295 (centrosomal protein 295)
- CFLAR (CASP8 and FADD like apoptosis regulator)
- CORO7 (coronin 7)
- CREM (cAMP responsive element modulator)
- CT62 (cancer/testis associated 62)
- CTH (cystathionine gamma-lyase)
- CXCL2 (C-X-C motif chemokine ligand 2)
- CXCR3 (C-X-C motif chemokine receptor 3)
- CYP2A7P1 (cytochrome P450 family 2 subfamily A member 7 pseudogene 1)
- DHRS9 (dehydrogenase/reductase 9)
- DMBT1 (deleted in malignant brain tumors 1)
- DNAJB12 (DnaJ heat shock protein family (Hsp40) member B12)
- DNMT3A (DNA methyltransferase 3 alpha)
- DSCAM (DS cell adhesion molecule)
- DUSP1 (dual specificity phosphatase 1)
- EED (embryonic ectoderm development)
- EGR1 (early growth response 1)
- EPAS1 (endothelial PAS domain protein 1)
- ETV1 (ETS variant transcription factor 1)
- ETV6 (ETS variant transcription factor 6)
- EZR (ezrin)
- FAM162A (family with sequence similarity 162 member A)
- FGFR1 (fibroblast growth factor receptor 1)
- FLJ11292
- GDPD3 (glycerophosphodiester phosphodiesterase domain containing 3)
- GK (glycerol kinase)
- GPRC5A (G protein-coupled receptor class C group 5 member A)
- HAP1 (huntingtin associated protein 1)
- HBEGF (heparin binding EGF like growth factor)
- HEG1 (heart development protein with EGF like domains 1)
- IL11 (interleukin 11)
- IL33 (interleukin 33)
- IL33R (interleukin 33 receptor)
- IRF2BP1 (interferon regulatory factor 2 binding protein 1)
- ISG20 (interferon stimulated exonuclease gene 20)
- KCNJ2 (potassium inwardly rectifying channel subfamily J member 2)
- KLHL22 (kelch like family member 22)
- KRT17 (keratin 17)
- KRT7 (keratin 7)
- LYPD3 (LY6/PLAUR domain containing 3)
- MADCAM1 (mucosal vascular addressin cell adhesion molecule 1)
- MAP7 (microtubule associated protein 7)
- MAP7D3 (MAP7 domain containing 3)
- MCF2L (MCF.2 cell line derived transforming sequence like)
- MUC5AC (mucin 5AC, oligomeric mucus/gel-forming)
- NR4A2 (nuclear receptor subfamily 4 group A member 2)
- NTN3 (netrin 3)
- PDE4C (phosphodiesterase 4C)
- PDE4DIP (phosphodiesterase 4D interacting protein)
- PDE8B (phosphodiesterase 8B)
- PFKFB4 (6-phosphofructo-2-kinase/fructose-2,6-biphosphatase 4)
- PITPNC1 (phosphatidylinositol transfer protein cytoplasmic 1)
- PMP22 (peripheral myelin protein 22)
- PTGES (prostaglandin E synthase)
- PTHLH (parathyroid hormone like hormone)
- RBM26 (RNA binding motif protein 26)
- RHOH (ras homolog family member H)
- RMND5A (required for meiotic nuclear division 5 homolog A)
- RNASE2 (ribonuclease A family member 2)
- RRP12 (ribosomal RNA processing 12 homolog)
- SAMD4A (sterile alpha motif domain containing 4A)
- SARM1 (sterile alpha and TIR motif containing 1)
- SEMA4A (semaphorin 4A)
- SLA (Src like adaptor)
- SMOX (spermine oxidase)
- STC1 (stanniocalcin 1)
- TGFB2 (transforming growth factor beta 2)
- TGFBR1 (transforming growth factor beta receptor 1)
- TIMELESS (timeless circadian regulator)
- TNFSF15 (TNF superfamily member 15)
- TNXB (tenascin XB)
- TRD (T cell receptor delta locus)
- TRIM29 (tripartite motif containing 29)
- TSBP1 (testis expressed basic protein 1)
- VAC14 (VAC14 component of PIKFYVE complex)
- WT1 (WT1 transcription factor)
- ZNF10 (zinc finger protein 10)
- ZNF446 (zinc finger protein 446)
- ZNF688 (zinc finger protein 688)

Decreased expression (99):
ABCA3 ADAM23 AFAP1 APOL6 ARHGAP10 ASAP1 ASPSCR1 ATAD5 BCCIP BMP15 C3 CCDC85C CCN1 CCN2 CHST11 CLDN4 CNGA1 CNTNAP3B COL21A1 CPNE7 DLK2 ELOVL4 EMSY F2R FAT4
FGF23 FRS3 FUZ G0S2 GEMIN8 GLS2 GMPR GPR176 GPRASP3 GRPR H2BC15 HOXC13 IMPACT INHBB INO80D ISYNA1 JCAD KDM5C LOC100127972 LOC257152 LSM14B LYRM9 MAMLD1 MFGE8 MFHAS1
MILR1 NACA2 NFKBIE NKX3-2 NOD1 NPY1R NR3C2 PDE6C PIK3R2 PLXNB3 POMT2 PRR7 PRSS53 PSMB9 PTPRS PTX3 RAI14 RASSF8 REPS2 RNF126P1 ROM1 RUNX1-IT1 SCIN SH3TC2 SLC12A8
SLC14A1 SLC44A1 SLC5A5 SNAI2 SOBP SSBP3 SULT1B1 SYNGR3 TBL1XR1 TBXAS1 TEDC2 TENM1 TMEM132A TUBA3C TUBA4B VWA1 XRCC3 YY2 ZBTB48 ZNF215 ZNF253 ZNF385D ZNF408 ZNF702P

Gene list: (+)-isoprenaline-6663
